Positive regulators of NFkB signaling pathway in HEK-293, Interleukin-1 β 0.3 ng/mL
Homo sapiens, BioGRID ORCS

Cells with low reporter expression should be those in which the sgRNA targeted an activator of the NFkB pathway.

Cells: HEK-293 (Embryonic Kidney Cell Line)
Setup: Ligand Exposure, 8 Days, Interleukin-1 β 0.3 ng/mL
Phenotype: regulation of signal transduction phenotype
Library: CRISPRn (Zavolan, 2017) (CRISPRn, knockout, Cas9)
Format: Pool, phenotype screen
Genes scored: 18671
Analysis: RSA
Hit criterion: Score.1 (Log10 (p-value)) < -4.0
Study: Riba A (2017), PMID 28215525

Hits (371):
IL1R1, RELA, ING2, INTS6, FBXW7, MYD88, IL1RAP, IKBKG, MAP3K7, IRAK4, CHD8, KMT2A, DAP3, INTS12, ACTR6, IRAK1, ZBTB11, SLC39A7, RFT1, SYVN1, SCN11A, KDM2A, NFKBIB, ARMC5, IKBKB,
TMED10, PTPMT1, HECTD1, CTDSPL2, SIPA1, ASXL1, ZMYND10, MAU2, FBXW11, SIN3A, TARDBP, TMEM223, RCOR2, MEN1, IQCF6, OR5A2, HNRNPD, SKIC8, OSGEP, GLT8D1, BRD2, ACAA1, SLC35B1, SLC22A20P, TRUB2,
TAFAZZIN, NDUFC2, NDUFC2-KCTD14, PYGM, HUWE1, BAP1, SPCS3, TMED2, SEC63, CNOT9, LIN37, YEATS4, MRPL16, KANSL1, SPDYC, OPA1, PRORP, ALG1, CATSPERZ, EP300, E4F1, TMEM216, UBA5, ALG2, CST6,
PCBP4, STIP1, MBNL1, OTUD5, VEGFB, RBM6, LMOD3, RBBP5, CHUK, GATB, FANCF, GANAB, SP3, ALG13, RPUSD4, TFAP4, SPINK8, KCMF1, NUBPL, SAXO4, MRPL20, SLC6A20, NARS2, QRSL1, BRD1,
PATZ1, SLC22A8, NISCH, TIGD3, RBBP7, SP1, STX5, INTS1, G3BP2, RBFOX2, NAA15, AMBRA1, DNAH1, SPCS2, DARS2, TASOR, MTA2, ITIH1, HSPD1, APEH, MUS81, SLC3A2, HEMK2, INTS8, ARL6IP5,
HSD17B12, DENR, GNG3, NUDT22, NR4A2, DDTP1, UQCRC1, HIRA, RNF31, UFSP2, MRPL49, RB1, FZR1, UCN2, TNNC1, MRPS5, AHCYL1, CARS2, MRPL4, OR5B21, ARFGAP2, MANF, KANSL2, ACOX2, SART1,
RTN3, TTC9C, SF1, SLC25A45, SLC15A3, BEST1, NAE1, FKBP2, ZFP36L2, SARS2, SPTY2D1, ATL3, FRMD8, TP53, NELFB, PABPN1, ARIH2OS, P4HTM, ATRIP, PFKFB4, TIMMDC1, ACY1, H2AC18, H2AC19, FOXC1,
MACROD1, ADAT3, FAM89B, OGDH, F2, MRPS6, CCDC66, COL7A1, CDC73, OR9Q2, GEMIN4, SUDS3, SLC22A6, TIMM8A, WDR6, HYAL1, BAD, INIP, PHB2, POLD4, TARS2, GTF3C4, FAM107A, PLK4, MAPKAPK3,
CYB561D2, STX3, LEO1, USP48, TTC21A, CAPRIN1, PRKAR2A, DTX4, SCGB1D2, ZFP91, CACNA2D2, HNRNPUL2, NAA40, MS4A2, PPIL1, PMPCB, MRPS25, SEPSECS, ROM1, EWSR1, ELAC2, PROK2, MRPS23, TRPT1, OR5AN1,
SRP72, KAT8, TFB2M, LSMEM2, MRPL52, NAA25, KANSL3, EIF2S1, ING1, ARHGEF17, DHPS, NDUFA1, CMIP, OR4C6, MAP4K2, RPN1, WDR18, PCNX3, CTSF, EHBP1L1, ALG9, UBR5, TXNRD1, ITIH4, GTF2H1,
PRKDC, TKFC, GNAT1, MS4A12, PATL1, IMPDH2, SF3B1, INKA1, CYCS, ESRRA, IQCF5, COA5, LARS2, YJU2B, TMEM115, U2SURP, RNF123, TRMT10C, SHQ1, AEBP2, VCPIP1, UBE2A, CHERP, RSF1, TRMT5,
UQCR10, NIPBL, ERCC2, CDC42EP2, OR4C16, MRPL33, ACIN1, XRN2, POLR2B, HNRNPL, XRCC5, NICN1, SMC1A, DALRD3, DBR1, PPP2R5B, PLXNB1, MAP3K11, CARNS1, COPS5, IARS2, MRPS34, SRP9, TRAK1, DHX30,
AP5B1, VARS2, TSC22D2, KIAA1143, KLC2, PSG5, IL17RD, HSD17B10, MRPL21, SLC43A1, DNAH12, PRKG2, TMEM179B, CNIH2, RBFA, NSD1, RAPGEF1, ELP4, CRKL, RARS2, SLC25A26, NME6, FERMT3, BSCL2, ASB14,
OR10V1, SBDS, NBEAL2, ACVR2B, PTH1R, CDC42, MCRS1, PRDX5, ACAD9, PUF60, NOLC1, MARS1, SUCLG2, MYL3, ZFPL1, NEK4, KCNK4, ANAPC13, IP6K1, COX16, MRPS35, CDKN2AIP, CD6, RPP21, IQCF3,
COX5B, TRIAP1, GFM1, WT1, THAP12, YARS2, ACTR3, HSPA13, INTS5, COX8A, RPS6KA4, CSPG5, TMEM132A, LRTM1, FOXRED1, YME1L1, PBRM1, TMPRSS11E, GPR62, CTR9, PARP3
